# TAK-733_HEC-1-A

Organism: Homo sapiens
Source: Harmonizome dataset Tahoe Therapeutics Tahoe 100M Perturbation Atlas
Set type: drug perturbation
Association: gene-drug perturbation associations by differential expression of gene following drug perturbation
Measurement: gene expression by RNA-seq

TAK-733 perturbation in HEC-1-A cell line (Tahoe Therapeutics)

Increased expression (100):
MYH9 GAPDH HSP90AA1 PLEC FLNA EEF2 ACTG1 PAX8 PRELID2 PABPC1 HIVEP2 LPP APP ABTB2 NEDD4L SMAD3 SPTAN1 SEPTIN9 HSPA8 BHLHE40 NCEH1 MPRIP ALCAM RUNX1 PCSK5
LOC112694756 INTS6 ATXN1 NDRG1 SRRM2 PKM RACK1 GBE1 TJP1 MYOF ITPR3 FAT1 SIPA1L3 HNRNPA1 HUWE1 ANXA11 PPP1R15A WWC1 FLNB MACF1 RNF213 ANXA2 TRIM2 GOLGB1 HSP90AB1
MYO1E BPTF DYNC1H1 B2M IGF2BP2 TNIP1 ITGA3 OSBPL10 AGAP1 SHB H1-0 EGR1 IGFBP3 APLP2 MKI67 ZSWIM6 ANXA1 MACROD2 SQSTM1 LOC102724023 SVIL PATJ IMMP2L TBC1D22A EXT1
RBMS3 PRRC2B RPL3 FHIT SPAG9 ACTN4 POU5F1 LAMB3 SNX9 VEGFA KRT7 MACC1 MYO1D DSPP FHIP1A TRIO EEF1A1 MAL2 CREBBP ERC1 ARIH1 BRD2 ANKRD17 SET SF3B1

Decreased expression (100):
- HSPA5 (heat shock protein family A (Hsp70) member 5)
- TMSB10 (thymosin beta 10)
- AHNAK (AHNAK nucleoprotein)
- PTMA (prothymosin alpha)
- UBC (ubiquitin C)
- BICD1 (BICD cargo adaptor 1)
- RBM25 (RNA binding motif protein 25)
- RPS27A (ribosomal protein S27a)
- TM9SF3 (transmembrane 9 superfamily member 3)
- DLC1 (DLC1 Rho GTPase activating protein)
- MINDY2 (MINDY lysine 48 deubiquitinase 2)
- RNF145 (ring finger protein 145)
- SBF2 (SET binding factor 2)
- LIMCH1 (LIM and calponin homology domains 1)
- SMC4 (structural maintenance of chromosomes 4)
- KDM3A (lysine demethylase 3A)
- UBE2D2 (ubiquitin conjugating enzyme E2 D2)
- RTN4 (reticulon 4)
- CLDN1 (claudin 1)
- DIAPH3 (diaphanous related formin 3)
- CCND1 (cyclin D1)
- URI1 (URI1 prefoldin like chaperone)
- SCD (stearoyl-CoA desaturase)
- DOCK4 (dedicator of cytokinesis 4)
- BRWD1 (bromodomain and WD repeat domain containing 1)
- EIF5B (eukaryotic translation initiation factor 5B)
- GARS1 (glycyl-tRNA synthetase 1)
- U2SURP (U2 snRNP associated SURP domain containing)
- CEP95 (centrosomal protein 95)
- SLC25A36 (solute carrier family 25 member 36)
- MYL12A (myosin light chain 12A)
- TCEA1 (transcription elongation factor A1)
- S100A6 (S100 calcium binding protein A6)
- GMPS (guanosine monophosphate synthase)
- PDIA4 (protein disulfide isomerase family A member 4)
- DEK (DEK proto-oncogene)
- RPS24 (ribosomal protein S24)
- MAML2 (mastermind like transcriptional coactivator 2)
- CLINT1 (clathrin interactor 1)
- SMARCC1 (SWI/SNF related BAF chromatin remodeling complex subunit C1)
- PNISR (PNN interacting serine and arginine rich protein)
- PDS5B (PDS5 cohesin associated factor B)
- NUCKS1 (nuclear casein kinase and cyclin dependent kinase substrate 1)
- DLG1 (discs large MAGUK scaffold protein 1)
- SREK1 (splicing regulatory glutamic acid and lysine rich protein 1)
- UBE2K (ubiquitin conjugating enzyme E2 K)
- MIS18BP1 (MIS18 binding protein 1)
- FRAS1 (Fraser extracellular matrix complex subunit 1)
- GCC2 (GRIP and coiled-coil domain containing 2)
- SRGAP1 (SLIT-ROBO Rho GTPase activating protein 1)
- GFPT1 (glutamine--fructose-6-phosphate transaminase 1)
- ATRX (ATRX chromatin remodeler)
- PHLDB2 (pleckstrin homology like domain family B member 2)
- HMGA1 (high mobility group AT-hook 1)
- MYL12B (myosin light chain 12B)
- PTBP2 (polypyrimidine tract binding protein 2)
- ARL6IP1 (ARL6 interacting reticulophagy regulator 1)
- ZRANB2 (zinc finger RANBP2-type containing 2)
- SEC63 (SEC63 protein translocation regulator)
- ENO1 (enolase 1)
- HMGA2 (high mobility group AT-hook 2)
- USP3 (ubiquitin specific peptidase 3)
- ERO1A (endoplasmic reticulum oxidoreductase 1 alpha)
- SEPTIN10 (septin 10)
- KHDRBS1 (KH RNA binding domain containing, signal transduction associated 1)
- NOP58 (NOP58 ribonucleoprotein)
- TM4SF1 (transmembrane 4 L six family member 1)
- SLC7A11 (solute carrier family 7 member 11)
- COA1 (cytochrome c oxidase assembly factor 1)
- RNF168 (ring finger protein 168)
- TOP2A (DNA topoisomerase II alpha)
- NPM1 (nucleophosmin 1)
- TMEM41B (transmembrane protein 41B)
- CAPZA1 (capping actin protein of muscle Z-line subunit alpha 1)
- PCED1B (PC-esterase domain containing 1B)
- SMURF2 (SMAD specific E3 ubiquitin protein ligase 2)
- PTPN12 (protein tyrosine phosphatase non-receptor type 12)
- KPNA4 (karyopherin subunit alpha 4)
- SDC4 (syndecan 4)
- F3 (coagulation factor III, tissue factor)
- ZFAND3 (zinc finger AN1-type containing 3)
- TUBA1B (tubulin alpha 1b)
- HSP90B1 (heat shock protein 90 beta family member 1)
- LITAF (lipopolysaccharide induced TNF factor)
- LARS1 (leucyl-tRNA synthetase 1)
- MARCHF7 (membrane associated ring-CH-type finger 7)
- SINHCAF (SIN3-HDAC complex associated factor)
- CHCHD2 (coiled-coil-helix-coiled-coil-helix domain containing 2)
- SLC38A1 (solute carrier family 38 member 1)
- MARCHF6 (membrane associated ring-CH-type finger 6)
- SRSF1 (serine and arginine rich splicing factor 1)
- ZFC3H1 (zinc finger C3H1-type containing)
- ELF2 (E74 like ETS transcription factor 2)
- TPT1 (tumor protein, translationally-controlled 1)
- G2E3 (G2/M-phase specific E3 ubiquitin protein ligase)
- VPS54 (VPS54 subunit of GARP complex)
- LMAN1 (lectin, mannose binding 1)
- HACD3 (3-hydroxyacyl-CoA dehydratase 3)
- RAD21 (RAD21 cohesin complex component)
- RNASET2 (ribonuclease T2)
